Silenced gene: ZSCAN5A
Species: Homo sapiens
Database: CM4AI KOLF21J CRISPRi Gene Perturbation Atlas, Harmonizome

Up-regulated genes (204):
PROP1, KRTAP5-7, LRRC19, ABCG8, SLC26A4, TMPRSS7, ARMC2, MAGED4, SIGLEC15, LOC112694756, SLA, AADAC, UPRT, IL19, MRM1, C1orf162, SLC12A3, TRPV5, CD8B2, OR7G2, GPR37L1, SLC6A4, TBC1D26, FGF9, PTPRF,
PCDH8, IFNAR2, TRIT1, POLK, SMC3, CCDC166, ABCA13, GLUD2, OR5P3, VCX3B, DYTN, TMEM132C, MAGEF1, TMEM272, NRGN, PRDM1, RNF113B, SFTPB, KLHL6, CTSF, C11orf91, CYP21A2, MEIOSIN, PDC, LAX1,
LOC124905976, EGR2, FAIM2, FOXE3, ELMO2, REELD1, H2BW1, APELA, DPP7, MIA, TUBA3D, KCNA6, CBLN3, KCNK4, FAM240C, NUDC, PRELP, TNFRSF9, COQ8B, ZCCHC12, TSPAN8, TRIM60, ISL2, R3HDM2, GPR151,
TEKT2, PGA5, CCT4, LGSN, ABCA6, FUT5, TTC16, USH1G, ZNF232, JAML, FAM131C, ZEB2, KLK3, ERFE, CCDC83, CHRND, SUPT16H, DPP9, TXNL1, PADI3, SERPINA5, GUCY2F, AQP7, TPTE, KLHL35,
HMGCS2, ADA2, DYNC2LI1, LOC124903372, SLCO1B1, XCL1, EXOC1L, C1orf105, RAG2, VSIG2, DRP2, NT5C1A, ASB5, IL18R1, GUCY2D, RGS8, IL10RA, CFAP97D2, H1-6, MFGE8, CFI, KCNJ5, GFRA1, ANXA10, CAPNS2,
CD53, SPMIP11, CUX1, ANKRD33, FFAR4, PCDHB8, B3GNT6, THRSP, AGR2, S100Z, CFAP74, C11orf52, NEU4, GPR62, CATSPERT, IL18RAP, OR2A14, KRT17, FRS3, KCNK7, PGLYRP3, MED8, MAGEB2, FHOD3, HSPB8,
SMO, MZT2A, GJA4, IGFL4, TIGD2, ADGRF1, HMX3, GC, ZNF831, STX11, CCER2, MRGPRX3, PRR18, CCL27, RDH8, COLEC10, C3orf49, WFDC9, LENEP, CXCL16, SPINK6, ARL14EPL, TG, MUCL3, NFILZ,
SERPINA10, PGA3, APOF, HOATZ, RPP30, CNR2, UPK1B, UCN2, GRIP1, USH1C, ISLR2, LMX1A, SYT15, HAMP, FCGR3A, TF, NLRP9, BOLA2, NYAP2, CIPC, CROCC2, GPR35, OR9H1, HNF4A, TRPM5,
CA5A, CALML6, SP6, TMEM88
